Set: Down-regulated Proteins In Striatum Of 10 Mon HD Q175 Mice Vs Q20 PXD006302
Species: Homo sapiens
Database: Enrichr library HDSigDB Human 2021
Set type: gene signatures collected for Huntington's disease research
Resource: https://www.hdinhd.org/

Genes (295):
AAK1 ABHD12 ACE ACTB ACTN1 ACTN2 ACVR1C ACVRL1 ACY1 ADCY5 ADCY9 ADORA2A AGBL4 AGFG2 AKT1 AKT3 ALDH1A2 ANKRD63 ANKS1B ANO3 APOE ARHGAP20 ARHGAP25 ARHGAP31 ARPP19
ARPP21 ASAP1 ASPA ASPH ASS1 ATP1A1 ATP2A2 ATP2B2 BAIAP2 BBS2 BCR BSG CA14 CA2 CACNA1C CACNA2D3 CACNB2 CALCOCO1 CAMK2N1 CAMK4 CAMKK1 CAMKK2 CAMKV CAP1 CBR3
CDK17 CGREF1 CHRM4 CIT CLINT1 CLU COCH CORO2B CPNE5 CRACDL CROCC CRYAB CSMD1 CTC1 CUEDC2 CYFIP2 CYLD DAB2IP DAGLA DGKB DGKI DGLUCY DLG2 DLG4 DLGAP2
DLGAP3 DNAJA2 DNAJA4 DNAJB1 DNAJC7 DOC2A DRD1 EPHB3 EPHX1 ERC2 ETNPPL F8A1 F8A2 F8A3 FARP1 FBXL16 FGGY FOXO1 FOXP1 FUS GABRA4 GFRA2 GLUL GMPR GNB5
GPALPP1 GPCPD1 GPM6B GPR158 GRIA3 GRID1 GRM2 GRM3 GRM5 GSTP1 HECW2 HMBS HOMER1 HPCA HPCAL1 HTRA1 HTT IL33 IMPDH1 INF2 INPP4A INPP5J IQGAP2 ITIH3 ITPKA
ITPR1 JCAD KALRN KCNIP2 KCNJ4 KCTD16 KIAA1217 KIAA1549L KYAT3 LINGO1 LMO7 LPCAT4 LRRC10B LZTS3 MAST3 ME2 MINK1 MLF2 MLIP MLYCD MTUS2 MYL4 NAT14 NCALD NECAB2
NETO2 NGEF NGFR NIT2 NLRX1 NMNAT3 NPL NPTX1 NPTXR NRN1 NTAQ1 NTRK3 OLFM2 OSBPL8 PADI2 PARS2 PCP4 PDE10A PDE1B PDE2A PDE4A PDE7B PDE8A PDE8B PDPK1
PDPK2P PENK PGAM2 PHACTR1 PHF14 PHYHIP PITPNB PITPNM2 PITPNM3 PLCB1 PLTP PNISR POR POT1 PPP1CA PPP1R16B PPP1R1A PPP1R1B PPP1R9A PPP3CA PPP4C PPP4R4 PRKCA PRKCB PRKCE
PRR36 PRRC2C PRRT3 PTK2B PTPN5 PTPRS QDPR QRICH1 RAB1A RAB3D RABEP2 RAP1GAP RASD2 RASGRP2 RBFOX1 RBM25 RCN1 REM2 RGS14 RGS20 RGS7BP RGS9 RIMS1 RIN1 RNF216
RNF7 RPH3A RPS6KA4 RRAGD RTN4R RYR2 RYR3 SCN2B SCN4B SCRN3 SEC14L1 SEC14L3 SEMA7A SERINC5 SERPINB1 SGTA SGTB SH2D5 SH3RF2 SHANK3 SHB SLC12A6 SLC24A2 SLC30A3 SLC8A3
SLMAP SMAP2 SMURF1 SNX25 SORBS1 SORBS2 SORCS2 SORCS3 SPAG5 SPARCL1 SPATA13 SPATA2L SPEG SPON1 SPTBN2 SRR STAC2 STOML2 STRN SYNGAP1 SYNPO SYNPO2 TANC2 TBC1D10A TBC1D4
THEM6 THSD7A TIAM2 TIPE1 TLNRD1 TMEM132B TMOD1 TOR1AIP2 TPP1 TRERF1 TRIM46 TRMU TTPAL TUBGCP4 TWF2 UBXN2B UNC13A VIP WIPF3 YOD1
